Genes Up-Regulated In Expression In Hippocampus Of 20 Wk N171-82Q HD Mice GSE44306
Mus musculus, Enrichr library HDSigDB Mouse 2021

Study: GSE44306
Set type: gene signatures collected for Huntington's disease research
Resource: https://www.hdinhd.org/

Genes (94):
- Tbc1d31 (TBC1 domain family, member 31)
- Aatf (apoptosis antagonizing transcription factor)
- Kin (Kin17 DNA and RNA binding protein)
- Nts (neurotensin)
- Ttc28 (tetratricopeptide repeat domain 28)
- Cbx4 (chromobox 4)
- Prnp (prion protein)
- Cpxm2 (carboxypeptidase X, M14 family member 2)
- Ggact (gamma-glutamylamine cyclotransferase)
- Snapin (SNAP-associated protein)
- Rufy3 (RUN and FYVE domain containing 3)
- Cspp1 (centrosome and spindle pole associated protein 1)
- Cgref1 (cell growth regulator with EF hand domain 1)
- Scrn1 (secernin 1)
- Ece2 (endothelin converting enzyme 2)
- Rgs13 (regulator of G-protein signaling 13)
- Scn9a (sodium channel, voltage-gated, type IX, alpha)
- Sp4 (trans-acting transcription factor 4)
- Tmsb10 (thymosin beta 10)
- Usp48 (ubiquitin specific peptidase 48)
- Gtf2a1 (general transcription factor II A, 1)
- Gab2 (growth factor receptor bound protein 2-associated protein 2)
- Gdi1 (GDP dissociation inhibitor 1)
- Sema3a (sema domain, immunoglobulin domain (Ig), short basic domain, secreted, (semaphorin) 3A)
- Meis1 (Meis homeobox 1)
- Atad2b (ATPase family, AAA domain containing 2B)
- Zgrf1 (zinc finger, GRF-type containing 1)
- Wdr41 (WD repeat domain 41)
- Cyp4x1 (cytochrome P450, family 4, subfamily x, polypeptide 1)
- Riok1 (RIO kinase 1)
- Capn2 (calpain 2)
- Usp6nl (USP6 N-terminal like)
- Galnt13 (polypeptide N-acetylgalactosaminyltransferase 13)
- Cdh10 (cadherin 10)
- Camk2n2 (calcium/calmodulin-dependent protein kinase II inhibitor 2)
- Scn7a (sodium channel, voltage-gated, type VII, alpha)
- Eif2ak2 (eukaryotic translation initiation factor 2-alpha kinase 2)
- Anln (anillin, actin binding protein)
- Cntn6 (contactin 6)
- Emb (embigin)
- Camk2d (calcium/calmodulin-dependent protein kinase II, delta)
- Suv39h1 (suppressor of variegation 3-9 1)
- Nol3 (nucleolar protein 3 (apoptosis repressor with CARD domain))
- Onecut2 (one cut domain, family member 2)
- Eya4 (EYA transcriptional coactivator and phosphatase 4)
- Stat6 (signal transducer and activator of transcription 6)
- Marcks (myristoylated alanine rich protein kinase C substrate)
- Skor1 (SKI family transcriptional corepressor 1)
- Gng4 (guanine nucleotide binding protein (G protein), gamma 4)
- Wdr6 (WD repeat domain 6)
- Nagk (N-acetylglucosamine kinase)
- Olfm2 (olfactomedin 2)
- Cks2 (CDC28 protein kinase regulatory subunit 2)
- Mast1 (microtubule associated serine/threonine kinase 1)
- Rbm25 (RNA binding motif protein 25)
- Ell2 (elongation factor for RNA polymerase II 2)
- Pcdhb18 (protocadherin beta 18)
- Rmdn2 (regulator of microtubule dynamics 2)
- Tcerg1 (transcription elongation regulator 1 (CA150))
- Cirbp (cold inducible RNA binding protein)
- Lgals8 (lectin, galactose binding, soluble 8)
- Plaat1 (phospholipase A and acyltransferase 1)
- Mid2 (midline 2)
- Ak7 (adenylate kinase 7)
- Tvp23a (trans-golgi network vesicle protein 23A)
- Angpt1 (angiopoietin 1)
- Lin28b (lin-28 homolog B)
- Snx4 (sorting nexin 4)
- Etfbkmt (electron transfer flavoprotein beta subunit lysine methyltransferase)
- Pabpn1 (poly(A) binding protein, nuclear 1)
- Nfya (nuclear transcription factor-Y alpha)
- Grb10 (growth factor receptor bound protein 10)
- Rfc4 (replication factor C (activator 1) 4)
- Tcp11l1 (t-complex 11 like 1)
- Dmrt2 (doublesex and mab-3 related transcription factor 2)
- Pgrmc1 (progesterone receptor membrane component 1)
- Myo9a (myosin IXa)
- Pcdh11x (protocadherin 11 X-linked)
- Sfmbt2 (Scm-like with four mbt domains 2)
- Spag6l (sperm associated antigen 6-like)
- Lhfpl5 (lipoma HMGIC fusion partner-like 5)
- Cdh18 (cadherin 18)
- Gnai2 (G protein subunit alpha i2)
- Cacna1g (calcium channel, voltage-dependent, T type, alpha 1G subunit)
- Ntsr1 (neurotensin receptor 1)
- Cep78 (centrosomal protein 78)
- Mybl1 (Myb proto-oncogene like 1)
- Capsl (calcyphosine-like)
- Ddx5 (DEAD box helicase 5)
- Gbe1 (1,4-alpha-glucan branching enzyme 1)
- Optn (optineurin)
- Alms1 (ALMS1, centrosome and basal body associated)
- Grid2 (glutamate receptor, ionotropic, delta 2)
- Bex6 (brain expressed family member 6)
